CPC001 HA1E 24H-ro 08-2750-10.0
Homo sapiens, Enrichr library LINCS L1000 Chem Pert

Set type: genes differentially expressed after treatment with a drug or compound
Resource: https://clue.io/

Up-regulated or higher (97):
- HUS1 (HUS1 checkpoint clamp component)
- SULT1E1 (sulfotransferase family 1E member 1)
- JUN (Jun proto-oncogene, AP-1 transcription factor subunit)
- KCND3 (potassium voltage-gated channel subfamily D member 3)
- PTPRK (protein tyrosine phosphatase receptor type K)
- ABCA5 (ATP binding cassette subfamily A member 5)
- APOE (apolipoprotein E)
- BUB1B (BUB1 mitotic checkpoint serine/threonine kinase B)
- E2F2 (E2F transcription factor 2)
- CALU (calumenin)
- OXSR1 (oxidative stress responsive kinase 1)
- BCKDK (branched chain keto acid dehydrogenase kinase)
- DLEC1 (DLEC1 cilia and flagella associated protein)
- FAM13B (family with sequence similarity 13 member B)
- DDIT4 (DNA damage inducible transcript 4)
- CIB2 (calcium and integrin binding family member 2)
- HIGD1B (HIG1 hypoxia inducible domain family member 1B)
- CNTN2 (contactin 2)
- ZSWIM1 (zinc finger SWIM-type containing 1)
- EN1 (engrailed homeobox 1)
- IL16 (interleukin 16)
- BAHCC1 (BAH domain and coiled-coil containing 1)
- HIGD2A (HIG1 hypoxia inducible domain family member 2A)
- ADRA2A (adrenoceptor alpha 2A)
- CDH3 (cadherin 3)
- ENDOU (endonuclease, poly(U) specific)
- ZSCAN5A (zinc finger and SCAN domain containing 5A)
- KIF2C (kinesin family member 2C)
- CLDN7 (claudin 7)
- HADH (hydroxyacyl-CoA dehydrogenase)
- DPF2 (double PHD fingers 2)
- TBC1D1 (TBC1 domain family member 1)
- NPDC1 (neural proliferation, differentiation and control 1)
- ALX3 (ALX homeobox 3)
- CELP (carboxyl ester lipase pseudogene)
- HDAC6 (histone deacetylase 6)
- CEP76 (centrosomal protein 76)
- HHLA1 (HHLA1 neighbor of OC90)
- NUP85 (nucleoporin 85)
- VAPB (VAMP associated protein B and C)
- FBXL12 (F-box and leucine rich repeat protein 12)
- ADAMTS7 (ADAM metallopeptidase with thrombospondin type 1 motif 7)
- ZNF83 (zinc finger protein 83)
- EFR3B (EFR3 homolog B)
- UBE2C (ubiquitin conjugating enzyme E2 C)
- GREM2 (gremlin 2, DAN family BMP antagonist)
- DGAT1 (diacylglycerol O-acyltransferase 1)
- CCL25 (C-C motif chemokine ligand 25)
- ACTG1 (actin gamma 1)
- DPYSL3 (dihydropyrimidinase like 3)
- NR0B1 (nuclear receptor subfamily 0 group B member 1)
- ATP2B1 (ATPase plasma membrane Ca2+ transporting 1)
- UTP14A (UTP14A small subunit processome component)
- GAL3ST1 (galactose-3-O-sulfotransferase 1)
- WASHC3 (WASH complex subunit 3)
- CMC2 (C-X9-C motif containing 2)
- ITGA7 (integrin subunit alpha 7)
- BCL10 (BCL10 immune signaling adaptor)
- ASAP3 (ArfGAP with SH3 domain, ankyrin repeat and PH domain 3)
- CAPG (capping actin protein, gelsolin like)
- LOC145678
- IFNA10 (interferon alpha 10)
- SYK (spleen associated tyrosine kinase)
- FCER1G (Fc epsilon receptor Ig)
- AMPH (amphiphysin)
- CD99 (CD99 molecule (Xg blood group))
- HGF (hepatocyte growth factor)
- CA4 (carbonic anhydrase 4)
- JAK3 (Janus kinase 3)
- CNTNAP2 (contactin associated protein 2)
- EML4 (EMAP like 4)
- C2orf68 (chromosome 2 open reading frame 68)
- ESR1 (estrogen receptor 1)
- TBC1D9B (TBC1 domain family member 9B)
- UBQLN2 (ubiquilin 2)
- LIMCH1 (LIM and calponin homology domains 1)
- ZWINT (ZW10 interacting kinetochore protein)
- GABRB3 (gamma-aminobutyric acid type A receptor subunit beta3)
- GYS1 (glycogen synthase 1)
- ZWILCH (zwilch kinetochore protein)
- ANP32A (acidic nuclear phosphoprotein 32 family member A)
- BCL2L10 (BCL2 like 10)
- GZMA (granzyme A)
- ASRGL1 (asparaginase and isoaspartyl peptidase 1)
- NR0B2 (nuclear receptor subfamily 0 group B member 2)
- ZNF821 (zinc finger protein 821)
- ARHGAP33 (Rho GTPase activating protein 33)
- KLRC3 (killer cell lectin like receptor C3)
- ARHGAP28 (Rho GTPase activating protein 28)
- ALG8 (ALG8 alpha-1,3-glucosyltransferase)
- NOP14-AS1 (NOP14 antisense RNA 1)
- CLCN4 (Cl-/H+ antiporter 4)
- POU4F2 (POU class 4 homeobox 2)
- ARHGAP35 (Rho GTPase activating protein 35)
- AFF1 (ALF transcription elongation factor 1)
- CDK4 (cyclin dependent kinase 4)
- CDC40 (cell division cycle 40)

Down-regulated or lower (146):
JMJD7 RASA1 TIMELESS CD320 FLAD1 ADA COCH ACAT1 BIRC2 CDC16 COPZ1 KIFBP COPB2 DAXX SKP1 MAMLD1 COL2A1 GBE1 ARHGAP28 ARFIP2 BATF CRISP1 ERAL1 DNASE2 ADGB
GTPBP4 GNL3L TMED10 PRKCI RRN3 EPS8L2 ATP6V1E1 MFNG COL19A1 CYP2C9 CNIH1 ABCC3 GGCX AIMP2 ANKRD27 CILP CCL22 COLGALT2 FAM174B ELOC HROB COPS7B SLC75A1 GTF3C2 CAP1
SPRED2 DSP CASQ2 EIF3M HLTF TP53BP1 C22orf31 LYRM1 DENR CLPX PRCP C11orf71 RSRP1 RECK CRYBB1 MYO10 APIP YWHAH-AS1 NGRN WASF3 DRAM1 DNAH3 EYA2 CA12 PPIL2
APC2 ACAA2 COQ9 GORASP2 DRAP1 DSG2 ELK4 EXOSC2 PSG6 PTPN21 CUL4B GPLD1 TRIM2 ZNF500 GART HLF AK2 ERG28 SCAND1 BTD P4HA2 STAT3 HSPH1 TSPAN3 GNAQ
ADAM17 ETV5 TRAPPC13 FEV NUS1P3 NAXD CD3E DOCK10 CBFA2T2 HAUS7 ASB8 AJAP1 MAPKAPK2 ATP6V1D PSMB10 OXCT1 GADD45B COL18A1 ALDH3B1 GHR ARSL DDX3X AKAP1 CTDP1 NUP133
GRN DMD MELK HEBP1 FDFT1 ZDHHC6 ANXA11 KPLCE FOXO4 FOXJ1 XBP1 XK GAPDH NOTCH1 RPN1 RNMT CCL11 DCT CFLAR COLEC11 GTF2H3
